ATF3 (DataSet_02_180)
Homo sapiens, KnockTF

Method: differential expression after knockdown or knockout of a transcription factor or cofactor; direction is not given

Most changed genes, in the source's order (500):
PLXDC1, C2orf72, CORIN, FLVCR2, LAMA2, DNAH11, MN1, GAS2, CNN3, CHIT1, ULK2, SPTBN5, TRIM29, SYNE1, AQP6, ATAD3C, RLBP1, GFPT2, IL2RA, PLEKHG4B, NRXN2, SORL1, FRY, RAG2, ZIC1,
ZNF682, ARHGEF17, KIAA1217, TACC2, CHRFAM7A, NKD1, ARSI, NPY6RP, PRUNE2, PLEKHG3, TECTA, CLDN16, POPDC2, TMEM125, TMEM105, PRAP1, IPCEF1, PKD1L2, FRMD1, CNDP1, CTRC, SCUBE2, ITGA10, FMN1, CHRM3,
TRPM3, GATA4, WDR86, ROS1, FBN3, HEATR4, PCDHGC3, MATN2, MAJIN, GIMAP8, MAL2, NPAS2, SLC39A5, MYBPC3, TNFRSF11A, NR3C2, SEMA3D, LOXL1, SUSD4, AKR1B10, NRN1L, KLRK1, CYP2A6, TMOD4, NPY1R,
MGAM, NLRP3, SCNN1A, STARD13, ATL1, KCND2, KCNH3, PRTG, TRIM15, AKNAD1, EFCAB5, GNGT1, ZNF773, PDE6G, DISP2, RNASE6, TNFRSF25, LDB3, JAML, LMOD3, PIWIL3, SLIT1, MSI1, EVPL, RNU11,
SLC5A5, LRP2, MYO1A, BRDT, DPYSL5, TSNAXIP1, ESR1, GREB1L, VASH2, CFHR3, RFPL1, SLAIN1, RIMS2, CD302, FAM9A, SCARNA13, CACNA1G, FER1L4, SLC5A12, SH2D4B, SYCE1, TNC, CCDC149, CTSW, ZBTB8A,
GRHL3, C1orf21, TEKT3, ST8SIA5, CHRNA2, MCF2L, FBLN7, LRMDA, ZNF829, ABCC2, NTN1, MYBPC2, LCN15, CACNA1E, CNGA1, ECT2L, HTR1D, GPR179, FAM3D, C19orf38, UACA, CD4, IKZF2, IL15, HEG1,
ZNF568, FRMD4B, PSD2, IQCF3, CATSPERE, SDS, KRT27, OR13H1, PIK3R5, UBL4B, SLC36A2, RASAL3, NINL, SLC26A9, SAMD13, STMN4, HSPB6, RPS6KA2, RASAL1, POU3F1, PPL, TPRXL, PRR5L, ADCY4, DLGAP2,
STRA6, PRKN, VWA5B2, PLSCR4, CD14, CAMK2D, FBXO15, STON1-GTF2A1L, PLXDC2, TMEM132B, RET, SIK1, VEGFD, LOC100128398, PCDHGA11, TMPRSS15, REPS2, C11orf42, POU2F2, ZNF516, AP3B2, PPP3CA-DT, COPZ2, RPL21P28, COL9A1,
MOV10L1, SBSN, CNTNAP2, SNORA40, LILRA4, TRPV5, GPR155, CSDC2, CAGE1, SLC9A9, GASK1A, LTA, LOC152225, FNDC8, SHD, HRH1, S1PR4, RGPD8, OMP, GLS2, ZNF540, ITGAL, ABCC13, NLRP12, C3orf49,
FZD6, ZSCAN23, LHB, RDH12, MIXL1, MTUS2, CAMK2B, FMO5, CBLN1, LPAR6, LAMA4, SULT4A1, RRN3P2, RSPH10B2, TGFB2, BEST4, ZNF415, LCNL1, SLC14A1, ADAM28, GRM8, SFRP5, CCN6, TLR1, GALR2,
ADAMTS13, CALR3, LMCD1, ITGB8, ZMYND15, UNC80, TKTL2, GRID2, WNT9B, RIC3, ARNT2, TRIML2, SBK1, SHISA9, COL4A4, ARHGAP40, FRAS1, FAM50B, PNLDC1, ADARB2, PLA2G4E, MYT1, GPX1, LILRB5, SCD5,
AK5, MAB21L2, IFIT1, PAX5, LOC100129138, CDKL5, ANKRD6, LYPD5, CTLA4, CLVS1, FAM174B, FGD4, CRIM1, ABCC8, SOD3, XYLT1, ITGA3, PRICKLE1, KANK3, TEKT2, UTS2, WDR64, LOC153910, IDO2, PCYT1B,
VASH1, CYP4X1, EMBP1, ITGA6, DRD4, ACTG2, RBMXL2, CEBPE, FBLN2, SNHG28, GPR19, TMEM221, ZNF385D, HPCA, ABHD12B, CDHR4, WWC1, GPR143, BIN2, ANKK1, MS4A13, CD101, ALOXE3, STEAP2, HTR3C,
GFAP, LRGUK, FOXD4L5, TMEM40, DDI2, TLX2, ARC, DYDC2, MUSTN1, AGRP, PAPPA2, TRIM6-TRIM34, LOC100268168, CDK18, SEC14L2, KIF25, ENAM, TTC9B, ZDHHC1, EDN1, ZFR2, PALLD, LIX1, FBXO40, AMN,
KBTBD11, TLR8, ATP4A, PI15, GLRA3, SMOC2, ATP10D, GJC3, SLC38A3, H2AC4, SYNGR4, KLRC3, CA3, SPSB1, ADCY2, CDH18, GOLGA6C, FABP6, ADPRHL1, COL23A1, DSC1, TFDP3, KCNMB4, SPDYA, FHIP1A,
TRAF3IP3, INSYN2B, NAALADL2, GATM, GBA3, NRG2, PDGFRB, LSP1, TEKTIP1, PTK6, SGCE, TIMP2, SPDEF, ACP4, FARP1, SLX1B, AQP7, BRSK2, DTNA, EDDM3A, FOXD1, CDK14, FGL1, FGD5, PTX3,
GPR20, COL3A1, ATP8B5P, TRIM10, CHI3L2, SIPA1L2, NCF2, TMEM132A, SYCP3, SEPTIN4, PTPRE, CCDC13, CARMIL2, HDAC9, CHRD, EPO, PLEKHA7, BCHE, THSD1, FMN2, ITIH4, PITX3, WWTR1, F10, SPAG8,
DNAH12, PSG4, ZNF681, H2AC21, LOC100129935, TBC1D26, CFAP299, CDON, CCDC102B, HGD, LRRC43, LRRC24, SLFN13, CDKL3, COL28A1, EIF5AL1, BDH1, DNAI4, RIMBP2, GATA3, CUX2, NPR3, TEK, PATJ, SCN7A,
GRIP2, SLC26A7, NTN3, MYO7B, GRAMD2A, CNTN2, DGCR5, DMRTB1, PIGR, SLC45A2, HR, TSPAN10, TMEM121, C1orf220, ZNF853, PROX1, ACOT2, AMELX, FBP2, CFAP96, ZNF469, TSPAN6, RASGRF1, DGKG, B3GALT2,
LRRC2, ADCY1, TMEM121B, ERC2, FSIP2, ABHD1, HLA-F, FOXD3, ZNF709, TREX2, ARL6, CLDN4, ZNF836, SHBG, ZBTB20, ACOXL, LRFN3, PDK2, CHST5, ZNF556, SCN8A, FCER2, TMT1B, PRSS30P, NEU4
